# CPC004 PC3 24H-promazine hydrochloride-10.0

Organism: Homo sapiens
Source: Enrichr library LINCS L1000 Chem Pert
Set type: genes differentially expressed after treatment with a drug or compound
Resource: https://clue.io/

Up-regulated or higher (24):
ASPN, BAG3, CBFA2T2, CDH3, COPS8, CXCL11, DSG2, DTNA, FSHB, GCLC, GMNN, HAVCR1, IMPG1, INTS9, KATNA1, KCNJ5, KCNQ2, LDAH, MEAK7, NAXD, NOLC1, NOTCH1, RELB, TRPM3

Down-regulated or lower (11):
- ALDH6A1 (aldehyde dehydrogenase 6 family member A1)
- ASGR2 (asialoglycoprotein receptor 2)
- B4GALT7 (beta-1,4-galactosyltransferase 7)
- CBL (Cbl proto-oncogene)
- CDK16 (cyclin dependent kinase 16)
- CFAP298 (cilia and flagella associated protein 298)
- GORASP2 (golgi reassembly stacking protein 2)
- RAB27A (RAB27A, member RAS oncogene family)
- RNH1 (ribonuclease/angiogenin inhibitor 1)
- ZSCAN12 (zinc finger and SCAN domain containing 12)
- ZYX (zyxin)
